Set: Sulfadoxine
Species: Homo sapiens
Database: Enrichr library LINCS L1000 Chem Pert Consensus Sigs
Set type: genes differentially expressed after treatment with a drug or compound
Resource: https://maayanlab.cloud/sigcom-lincs/#/Download

Up-regulated or higher (246):
HSPA2, ENDOD1, GINS1, ARG2, ZNF395, MAP7, ZNF44, PCSK1, HMGB2, PAK1IP1, GNAI1, TSPAN12, GCH1, COL1A2, ZFP36L1, GPM6B, PTTG1, BPHL, IGFBP2, INHBB, CFI, PCNA, TNNT1, IFI44L, CLEC7A,
POLG2, MAGI2, TMSB15A, PSD3, CXCL9, GBP1, EFEMP1, LPAR1, PTPRO, NOTCH2, SELENBP1, VLDLR, SYBU, RIN2, MRPL42, SAMSN1, CYP39A1, GPR37, F2RL1, PKIA, EEF1E1, CENPU, DNAJC12, FOXG1, PEX11A,
MT1X, ANOS1, SERPINB9, TMEM158, RRM2, TMEM14A, YWHAQ, OLFML2A, PNMA8A, SLC7A7, NIT1, AOX1, ADM, MT1F, CDC20, FABP6, PRKAR2B, MT1HL1, TUBB2B, COMMD8, HOXC6, TMEM176A, GTPBP8, MTPAP, NUSAP1,
WT1, ENOPH1, HSD11B2, CDKN2C, NDP, CP, TRPS1, CCND2, CCNB1, SNCAIP, HOXB5, FAM13A, EGR2, HLA-DRA, PELI1, PEG10, INSM1, HNRNPH3, HLA-DRB1, TXNDC9, RNF125, TMBIM4, ALOX5, IL32, CXCL8,
MAGEA3, GADD45B, MBTPS1, S100A8, GGH, S100A11, FKBP4, TGFB2, CCL4, SHROOM2, CYCS, ENPP4, HOXB6, RAB31, MT1G, PDE10A, GSTA4, NEK2, PTGER4, PAPSS2, C1QA, LTB, AREG, PLAT, TYMS,
ENPP2, NAT1, KRT19, ZNF331, CA12, CD40, PSMA3, FGF9, SPON2, S100A10, LSM5, MRPL13, CNR1, SPTSSA, TTN, YME1L1, ZNF573, RTN1, STON1, NPIPB3, FAM114A1, GNA15, ZNF160, UMOD, CST6,
MT1E, SDHD, ADI1, RARRES1, CHGB, MUC2, PGAM1, PSME2, VEGFA, TMEM45A, HBD, MAGEA4, PHLDA2, SPP1, EXT1, ZNF239, ATP10D, PPA1, CXCL10, CAST, GSTT1, RELB, COL6A3, SNX13, TRAPPC13,
HSD11B1, PCLAF, TNFSF10, FGB, CENPF, CCNG2, LIMCH1, CARMIL1, UCP2, PRPF4, FOXO1, CXCL11, MICU2, PTGDS, RHOBTB3, GINS2, COL9A3, CDC42, LGR4, DENND1B, PON3, MYLK, CLCA4, PTPN13, UGT2B17,
SLN, EPHB2, CCN1, ARNT2, GSPT2, TUBB2A, MAGEA6, MMP9, PDGFRA, PON2, CTSC, CLDN7, MT2A, MB, UGP2, SRGN, NR4A2, PBK, NFE2L3, FCGBP, CYP27B1, TLR4, TMEM176B, BICC1, GRIA2,
COPS4, NUDT9, C1QB, CYB5A, NEBL, COL6A1, CD14, HILPDA, MT1H, LXN, PALLD, ZWINT, MRPS10, MARCKS, SPA17, DLD, EGLN3, VAMP8, MATN2, SGCE, HSBP1

Down-regulated or lower (245):
HIPK1, DNAJA3, MCOLN1, PMP22, NME4, ARG1, RUNX1, CEACAM6, GLS, CCND1, DLK1, TNIP1, CASP10, TXNIP, CDIPT, GNG11, TBCD, GPX3, ZC3H12A, NT5E, TGFA, APOE, TM4SF1, KLF10, EIF4B,
NSMF, ACSL5, SLC35E2B, KRT14, ASRGL1, STC2, PARP8, G0S2, NQO1, AKR1B1, MAP1B, OGT, CXCL2, ABCC1, SFN, TGFBR2, SHC1, DMBT1, MICALL1, ST6GALNAC2, GSAP, MGLL, HEBP1, ABCC3, BMP6,
AKR1C2, VPS35, PDXDC1, GYPC, SSR4, SLC47A1, SULT1C2, ACSL3, GPC3, TGFB1I1, GSTP1, PIP5K1B, FOS, ANXA4, INTS3, QPRT, ATP6V0A1, NPIPA1, POU2AF1, RSRP1, AAMDC, NR3C1, TFF2, PLXND1, PFKL,
CHRDL1, ARRB1, PNISR, AKR1C3, CD200, SRPX, GALNT7, DRAM1, MARF1, ITGB4, FBXW7, ELF5, RASA4, KCTD5, ATP9A, CLEC2B, FGF13, DKK1, GHR, PSMB8, LTBP3, FCGRT, MMP7, PLPP2, SH3GLB2,
TNFAIP3, CD52, MDK, RASA1, TESC, P2RX4, TSPAN8, SLC7A11, NCK2, TMC5, MAN2A1, CCL5, IL6R, PPFIA1, PAK1, MLPH, CES1, NPC2, RBM34, LYN, MEF2C, ITGA6, CCL20, MPRIP, AKR1C1,
PLAC8, FHL1, CAV1, LTF, UQCRH, MALL, IDE, ANO1, PGC, CST3, ALCAM, ERG, BMP2, CD69, UGCG, S100P, MTCL1, ARGLU1, STOM, PERP, SYNM, VWF, COL2A1, RGS5, KMT5B,
ITGB5, CRISP3, SLC3A2, ITGBL1, SOX9, ELK3, MFAP5, SLC16A1, SPINK1, IQGAP2, NPC1, LPL, ITPR3, NOS3, PDK1, SFTPC, DAPK1, FXYD3, RABGAP1, ADH1B, DYRK1A, NKX2-1, TRPM4, ZNF423, KANK1,
TIMP3, TSPAN7, CCNG1, CHPT1, AQP1, SLC6A14, MGRN1, MIA, PODXL, ARHGAP17, PENK, SPATA20, JMJD6, AMDHD2, OLFM1, RHOBTB1, PRMT2, GAPDH, ALG8, TPSB2, SRC, LUC7L3, BEX1, CLDN18, MAFG,
VAT1, ENG, SPTBN1, PPL, GSN, MMP1, TNFSF4, EIF5A, STX3, KDELR1, GAB2, NFKBIE, CHMP4A, XYLT1, MCTP1, FABP4, ZBTB18, SMAD7, MGAT4B, PLA1A, KLF2, SFTPD, CCNL2, NFE2L1, SQSTM1,
BCAT1, CTSZ, CTSE, HACD1, OXTR, SERPINA3, ADIPOQ, TBC1D8, GPX4, FBXW4, LYPD1, MSX1, DNAJB6, PKP4, VCL, TPSAB1, HSPB8, HMOX1, MGP, USP7
